Organism: Homo sapiens
Source: Harmonizome dataset Tahoe Therapeutics Tahoe 100M Perturbation Atlas
Set type: drug perturbation
Association: gene-drug perturbation associations by differential expression of gene following drug perturbation
Measurement: gene expression by RNA-seq

Increased expression (100):
AKAP12 SPTBN1 MYH9 LAMB3 SMAD3 PPP1R15A HSP90AB1 APLP2 BACE2 HNRNPA1 APP EZR MACF1 ITGA2 MAP4K4 FLNA FLNB SAMD4A ERRFI1 GPRC5A NPM1 AHNAK2 KLF6 TSC22D2 AKAP13
CCNY VEGFA VIM PPARD ADAM9 TNIP1 DSPP TRIO ANKRD11 TGM2 FAM13A OPTN HSPA8 RIOK3 PTPN14 HNRNPU ANXA11 DIAPH1 PADI1 RAB8B MCL1 PLEC OGA ANKRD1 ACTN4
FNBP1L MYOF BNIP3 AHNAK ARRDC3 NAV2 DYNC1H1 BCAR3 KTN1 PFKFB3 CASC3 FOSL1 CDCP1 HDAC9 HPCAL1 HOOK2 THSD4 HSP90AA1 NFE2L1 SLC2A1 CTNND1 FMNL2 FUT8 HNRNPA2B1 BRD2
YTHDC1 BNIP3L SLC5A3 ELL2 MYO5B SEPTIN9 PCBP2 CCNL1 KDM3A CIB1 IRF6 CLIP4 CDC42BPB RAPGEF2 HIVEP2 RAI14 FHIP1A NAMPT CEP250 LAMB1 EIF4B HNRNPH1 NALF1 PROSER2 UBA6

Decreased expression (100):
- GAPDH (glyceraldehyde-3-phosphate dehydrogenase)
- TMSB10 (thymosin beta 10)
- IGFBP3 (insulin like growth factor binding protein 3)
- MMP7 (matrix metallopeptidase 7)
- HLA-B (major histocompatibility complex, class I, B)
- CD55 (CD55 molecule (Cromer blood group))
- PTMA (prothymosin alpha)
- HSPA5 (heat shock protein family A (Hsp70) member 5)
- TPT1 (tumor protein, translationally-controlled 1)
- CP (ceruloplasmin)
- S100A6 (S100 calcium binding protein A6)
- ATP1B1 (ATPase Na+/K+ transporting subunit beta 1)
- MT1X (metallothionein 1X)
- MT2A (metallothionein 2A)
- ANXA2 (annexin A2)
- LOC112694756 (uncharaterized LOC112694756)
- HSP90B1 (heat shock protein 90 beta family member 1)
- EFNA5 (ephrin A5)
- RPLP1 (ribosomal protein lateral stalk subunit P1)
- PDIA3 (protein disulfide isomerase family A member 3)
- RPL35A (ribosomal protein L35a)
- EIF1 (eukaryotic translation initiation factor 1)
- FTL (ferritin light chain)
- TM4SF1 (transmembrane 4 L six family member 1)
- IFI27 (interferon alpha inducible protein 27)
- B2M (beta-2-microglobulin)
- S100A10 (S100 calcium binding protein A10)
- IER3 (immediate early response 3)
- BLZF1 (basic leucine zipper nuclear factor 1)
- OSMR (oncostatin M receptor)
- ACTG1 (actin gamma 1)
- SLC38A1 (solute carrier family 38 member 1)
- HLA-A (major histocompatibility complex, class I, A)
- ASPH (aspartate beta-hydroxylase)
- EGR1 (early growth response 1)
- LCN2 (lipocalin 2)
- SERPINA1 (serpin family A member 1)
- EXT1 (exostosin glycosyltransferase 1)
- F3 (coagulation factor III, tissue factor)
- ENO1 (enolase 1)
- LMO7 (LIM domain 7)
- RPL34 (ribosomal protein L34)
- SLC12A2 (solute carrier family 12 member 2)
- GNAS (GNAS complex locus)
- FBXO11 (F-box protein 11)
- ISG15 (ISG15 ubiquitin like modifier)
- RPS24 (ribosomal protein S24)
- LOC102724023 (glutamine amidotransferase class 1 domain containing 3B)
- PKM (pyruvate kinase M1/2)
- MYO1E (myosin IE)
- CSTB (cystatin B)
- FTH1 (ferritin heavy chain 1)
- PPDPF (pancreatic progenitor cell differentiation and proliferation factor)
- MAP1LC3B (microtubule associated protein 1 light chain 3 beta)
- ARF1 (ARF GTPase 1)
- RAB7A (RAB7A, member RAS oncogene family)
- LY6E (lymphocyte antigen 6 family member E)
- ZSWIM6 (zinc finger SWIM-type containing 6)
- SGMS2 (sphingomyelin synthase 2)
- MRPS6 (mitochondrial ribosomal protein S6)
- TTC3 (tetratricopeptide repeat domain 3)
- PLAT (plasminogen activator, tissue type)
- RPLP0 (ribosomal protein lateral stalk subunit P0)
- ARIH1 (ariadne RBR E3 ubiquitin protein ligase 1)
- SEC31A (SEC31 homolog A, COPII component)
- TXNIP (thioredoxin interacting protein)
- H1-0 (H1.0 linker histone)
- SEMA3C (semaphorin 3C)
- TAGLN2 (transgelin 2)
- STRN3 (striatin 3)
- RRBP1 (ribosome binding protein 1)
- ERO1A (endoplasmic reticulum oxidoreductase 1 alpha)
- ITGA6 (integrin subunit alpha 6)
- RPS29 (ribosomal protein S29)
- RPS8 (ribosomal protein S8)
- RPS21 (ribosomal protein S21)
- VDAC1 (voltage dependent anion channel 1)
- PDE4D (phosphodiesterase 4D)
- EHBP1 (EH domain binding protein 1)
- SEMA3A (semaphorin 3A)
- CD2AP (CD2 associated protein)
- UGDH (UDP-glucose 6-dehydrogenase)
- LAMA4 (laminin subunit alpha 4)
- LMAN1 (lectin, mannose binding 1)
- KRT19 (keratin 19)
- TMEM123 (transmembrane protein 123)
- RAB1A (RAB1A, member RAS oncogene family)
- ANKHD1 (ankyrin repeat and KH domain containing 1)
- POTEF (POTE ankyrin domain family member F)
- P4HA1 (prolyl 4-hydroxylase subunit alpha 1)
- SERPINB1 (serpin family B member 1)
- HMGA1 (high mobility group AT-hook 1)
- NRP1 (neuropilin 1)
- MORF4L2 (mortality factor 4 like 2)
- IFITM1 (interferon induced transmembrane protein 1)
- CNRIP1 (cannabinoid receptor interacting protein 1)
- RPL8 (ribosomal protein L8)
- INPP4B (inositol polyphosphate-4-phosphatase type II B)
- RPS19 (ribosomal protein S19)
- RPS6 (ribosomal protein S6)

Gene list: Larotrectinib sulfate_CFPAC-1
Larotrectinib sulfate perturbation in CFPAC-1 cell line (Tahoe Therapeutics)
